Organism: Homo sapiens
Source: Harmonizome dataset Carcinogenome Chemical Perturbation Carcinogenicity Signatures
Set type: small molecule perturbation
Association: gene-small molecule perturbation associations by differential expression of gene following small molecule perturbation
Measurement: gene expression by L1000 assay

Increased expression (75):
FGFR4 E2F2 CNRIP1 SPAG4 PPARG WFS1 RRS1 RAB31 ID2 CPZ AGR2 KCNA3 CASP10 MAN1C1 PACSIN3 SP3 PKIG TCF21 RPS11 AGER TBC1D2 ZNF556 PCSK5 PSMG2 ZBTB32
RPL38 LILRA5 PLAC8 GSTZ1 PROX1 TJP2 TNXB ITGAL PSMA4 MELTF GRAP2 KIAA0040 HNRNPF GSTM5 TMEM101 TCEAL1 CERS1 DIO2 SSX3 STXBP3 PLIN3 RPL34 SPINT4 PELI2 MMP24-AS1-EDEM2
GTF3C3 HOXD10 ZNF189 LONRF3 TAF7L LAMC3 CD101 ENO3 MROH7 RFX2 RPH3AL CHRNB1 RPGR RBL1 MMP26 H2BC11 ACSBG2 TBC1D31 CD300C SGCA LYVE1 RPL27 PDE3B RPL8 VAPA

Decreased expression (23):
- SLC7A5 (solute carrier family 7 member 5)
- CD81 (CD81 molecule)
- STUB1 (STIP1 homology and U-box containing protein 1)
- JMJD6 (jumonji domain containing 6, arginine demethylase and lysine hydroxylase)
- TSR3 (TSR3 ribosome maturation factor)
- DUS1L (dihydrouridine synthase 1 like)
- LUC7L (LUC7 like)
- CREB3L4 (cAMP responsive element binding protein 3 like 4)
- ATG101 (autophagy related 101)
- H1-0 (H1.0 linker histone)
- IFRD2 (interferon related developmental regulator 2)
- TENT4A (terminal nucleotidyltransferase 4A)
- PTS (6-pyruvoyltetrahydropterin synthase)
- UNKL (unk like zinc finger)
- AUTS2 (activator of transcription and developmental regulator AUTS2)
- BTG3 (BTG anti-proliferation factor 3)
- RHOT2 (ras homolog family member T2)
- TBC1D16 (TBC1 domain family member 16)
- NR4A2 (nuclear receptor subfamily 4 group A member 2)
- APEH (acylaminoacyl-peptide hydrolase)
- NGF (nerve growth factor)
- ZNF281 (zinc finger protein 281)
- PWP2 (PWP2 small subunit processome component)

Set: CRCGN015_MCF10A.TP53.M_24H:J06
vinyl toluene 11.11 um perturbation at 24 h in MCF10A.TP53.M (Carcinogenome)
